# EMR1 knockdown 96h HEPG2

Organism: Homo sapiens
Source: Enrichr library L1000 Kinase and GPCR Perturbations
Set type: genes differentially expressed after knockdown, knockout, mutation or overexpression of the named gene
Resource: https://clue.io/

Up-regulated or higher (300):
MED31, PPP5C, NUP42, SOX3, NEUROG3, HIC1, LINC01558, ZNF749, GIP, AZGP1P1, FPR3, IGSF9B, MBD1, PRKD2, FAM89B, ODAD2, ZNF787, DYRK1B, FUT5, KCNJ9, RGS6, ADAM22, THRA, RNF126, SIRT5,
KCTD3, NYX, CROCCP3, TAS2R3, OSGIN1, GPR31, CAPN5, CACNA1I, SLC6A2, KANK3, CLDN18, ZNF281, OR1E1, ONECUT1, UCP1, POLH, CRYBA4, ARSF, MUC6, KRT8, DRD4, IL1RAPL2, CABP2, HS6ST1, GLI2,
TUT1, GUCY2D, SOCS7, SLC4A3, DCAF4, PLCB3, BCAS2, TRPV6, ADAMTS7, RTEL1, NUDT7, VARS1, CYP11B2, MECP2, ARHGAP26, KLHL35, NISCH, LYPLA2P1, SCN2B, CA5A, ZNF175, KIF25, DGCR6L, ARHGAP45, TRMT61A,
RIC3, NPHS1, SSH3, CREG1, PDC, VPS9D1, NPIPB3, SSTR3, HBP1, HECW1, ACO2, MYH11, SLC8A2, ST3GAL1, PDGFB, EPS8L3, CTAG2, RPRM, CD200, SPIN2A, STXBP5L, MS4A4A, ZIM2, MST1L, H2AC4,
ACKR5, GPR137, DNAAF8, FKBP6, PCDHGA1, CDHR2, INHA, HCG9, TRIM3, XRCC1, IBA57, POFUT2, CCDC40, MPST, RPL13P5, LOC100505870, CES3, CCL16, RFX3, TMEM259, SCIN, OR2C1, CAMK2A, SEMA3F, IDH1,
RASA3, AAK1, PVT1, OR7C1, SLC26A1, SLC6A15, MCOLN1, VGF, CYP2C18, TLE6, LRRC3, ZNF7, LZTS1, NGB, KCNJ4, HMGN5, IL25, TACR3, TNFRSF13B, TBX4, ZFR2, NCR2, TPP1, POLRMT, RPS16,
ITGAX, CST8, CBARP, SCARB1, CD209, FZD10, TIMM44, CLDN6, EPB41L4A, SLC5A4, KCNJ6, KHDRBS2, ATRN, PSG11, ANGEL1, NGFR, AP2A2, C3AR1, RPL7A, THEM6, PDIA2, SEC31B, DCHS1, NUP107, CDK3,
DUSP26, PLIN1, TMEM143, WRNIP1, ACVRL1, RRP8, SLC6A5, ZNF667, INSL6, GAST, KIF17, DDN, IL36R, TBC1D22A, CDKL3, ALX4, RPL9, CLCN7, FFAR3, HIVEP3, ADAM30, PPP2R2B, CCDC134, RAB6B, SSPN,
CELF3, OPRL1, KIAA1654, DPYS, CDC34, ASIC3, ZIC4, USP29, GUCY1A2, MILR1, TREM2, FOXP3, CRYBG2, FN3K, INTS3, CRYGA, WBP4, KCNA10, TNR, SYF2, PRDM16, XBP1, CDH15, DNAJC4, HLA-DQB2,
GRM2, SEZ6L, ATP4A, ZNF446, MAPK11, KRT5, MEG3, B4GALNT1, KIAA0319, SCARF1, KRT75, MTHFR, RUNDC3A, TEX13A, CSNK1G1, HTR4, MORN1, PTGIR, HDAC6, AGRP, FAM153A, MIP, GAS8-AS1, CDK20, CEP164,
SLC4A5, CES1P1, ATG10, OR2B6, PAX4, NADSYN1, HSPB6, EML2, L3MBTL1, TP53I11, OTUB1, ANKMY1, MGAT3, ALOX5AP, RFX1, TMSB4Y, MARS1, SEMA6B, PCDHGA8, APBB2, LILRP2, OGFR, RYR2, LLPH, MOCS1,
MS4A5, BNC1, AGAP2, CCDC30, CRHR1, RBKS, MLXIPL, CGREF1, SLC12A4, ELP6, LENEP, SUGP1, SLC25A22, OR10J1, TACR2, RBPJL, PICK1, RNF5, RAB7A, LYPLA2, MST1, OPRD1, DOC2A, EPS8L2, PCDHA5

Down-regulated or lower (300):
MTCL1, NUP210, ATP13A3, PDK3, BORCS6, CAMKMT, USP24, NRF1, SFT2D2, RCC1, PHIP, PTPRG, DLEU2, UFM1, PTPN21, TRAM2, GPR32, RPA2, DDX28, TFDP1, COA1, GDF15, RNF6, C6orf47, GPN3,
SRSF2, GABRR1, FAF2, POLR2J, EPB41L2, RCN3, ZC3H13, RFC2, FOXJ3, CHAF1B, PRPS1, SLC30A1, SF3B1, ADAM12, TOR3A, BICRAL, DHTKD1, PRKAR2A, ERCC8, LILRA3, ZNHIT1, MTPAP, ATP6V1D, ACSL6, TCP10L3,
LIMK1, ELK4, NKIRAS2, EXOG, S100A6, BACH1, FRS2, NPPB, DYNC1LI2, MAGEA6, KCTD9, FOSL1, ACAP2, NTSR1, KPNA3, PPIA, SRP72, PRRC1, RPS15A, APOD, PRDX6, LRRC14, KDM4D, NDUFA13, MINK1,
NAV3, ZNHIT6, CSTF1, ABHD5, MGAT2, RAB5A, METAP1, KRT36, PYCR1, STARD7, LMO7, NEDD4L, RPS2, DPY19L1, GPX7, C2CD5, GPR135, POMT2, MANBA, COL3A1, RPN1, TMF1, SHLD2, NOAZFP, CWF19L1,
SNTB2, MAP3K1, MIA2, SLC2A1, HDAC3, CHD3, DLL3, PROSER1, MNX1, TPM4, SRRD, PSMD1, SLC11A2, ACTB, SLC25A14, RANBP2, TRAPPC14, PSMC1, MYO19, PIK3R4, TSLIG3A, PGR, USH2A, ATAD5, MKRN2,
GGCX, ATP5MG, STK3, C9orf78, COL4A4, ATP13A2, SLC22A2, EFNA4, PPP3CB, SRSF7, CDC23, RAB23, TGFBR1, NEK4, PIGK, PLPBP, ZDHHC3, CLPB, SMARCC1, SYNGR3, ATG5, WDFY3, ZNF189, PPDPF, TNFRSF21,
STAT1, SSB, NXT2, TAOK1, RBBP7, TRDMT1, PNPO, LACTB2, DCTN3, STAM, C10orf95, NAA50, HS2ST1, TGM3, SETD4, UNC119, SLC38A2, DNAJC10, SLC7A6, COLQ, NPEPPS, STK25, PRPF18, KMT5A, SLC24A1,
H2BC3, PSMB6, PLEKHM1, PSMB9, KIF24, GNG10, RNASET2, CPS1-IT1, MAP4K5, NDRG3, VPS4A, DDI2, TMEM50A, CNPY2, CIAPIN1, PSME3IP1, OXSM, RNF141, ARHGEF10, TERF2, ACBD3, MYL1, BBIP1, MTMR8, NDEL1,
SEPTIN8, FKTN, MAP2K6, LSM12, ADPRM, ORC5, APPL1, ABI1, VAT1, RAD54L2, MRPS7, FASTK, ACTG1, KIN, ADGRV1, SNRPC, SIAH2, PARG, TCHH, ACO1, EVC, PRPF39, VCP, ATP6V0D1, SPRING1,
C13ORF41, HMHB1, KRT37, USP39, CDC27, ARL2BP, RHOT1, ZNF200, ACTR1A, MFN1, HS3ST1, MFAP3L, PPIC, MAP4K2, LANCL1, SLC9D1, ASPSCR1, RGN, CACYBP, AGO1, EIF4A1, CHMP2B, ILK, APOOL, CETP,
HIPK3, NF2, CHD9, WASHC4, RRAGA, BMPR2, GTF2A2, TBC1D15, SACK1E, RIF1, AP2M1, VPS26C, CLCN3, ATXN2L, RPS24, NPY5R, IL1RAP, AKAP4, TUBBP5, CDC123, RAB22A, ASB7, CLBA1, TTF1, DAP,
NCBP3, ANKS1A, SND1, CA5B, FKBP1A, CKAP4, DICER1, TUSC2, PTPN18, LAMC1, CHRNA5, TPI1, FAM149A, PSMC2, IFT46, TRMO, ANKRD36BP2, DNAJC16, SECISBP2L, ABCF2, PRKCA, TLCD3A, STRN3, THADA, COLGALT1
